# K-788-2192

Organism: Homo sapiens
Source: Enrichr library LINCS L1000 Chem Pert Consensus Sigs
Set type: genes differentially expressed after treatment with a drug or compound
Resource: https://maayanlab.cloud/sigcom-lincs/#/Download

Up-regulated or higher (248):
ABCA3, ABCB1, ABCC3, ABCC6, ABLIM1, ACE2, ADGRF5, AGT, AHR, AKR1C1, AKR1C2, AKR1C3, ALCAM, ALDH3A1, ALDH4A1, AMACR, AMDHD2, ANXA4, ANXA5, APOD, ARHGDIB, ASB13, ATXN1, BAD, BASP1,
BBOX1, BCL11A, BHLHE41, BPHL, CA12, CALML4, CBX3, CD52, CD58, CD74, CDH2, CEACAM5, CEACAM6, CENPU, CES1, CETN2, CIAO3, CKS2, CLNS1A, CMTM6, COL4A3, CPA3, CPNE1, CRYBG1, CRYM,
CSTA, CTBP2, CXADR, CXCL14, CYP1B1, DAB2, DACH1, DDIT4, DEAF1, DEGS1, DHCR7, DPYSL2, E2F2, EAF2, EAPP, ELOVL6, ENPP2, EPS8, ERBB4, F2R, FABP7, FAM13A, FAM50A, FASN, FBP1,
FCER1A, FCHSD2, FDPS, FGD6, FKBP3, FMO5, FOLR1, FOXA2, G6PD, GALNT11, GALNT6, GDF15, GGCT, GPSM2, GRAMD1B, GRB14, GTPBP8, HLA-B, HLA-DRA, HLA-F, HMGCS1, HOPX, HOXB6, HPGD, HPN,
IDH1, IDI1, IFI27, IFIT1, IFIT3, IFNGR1, IGFBP6, IL17RB, IL18, IL2RG, INHBA, INSIG1, IRF7, IRX5, ITGBL1, KCNJ16, KDM5D, KHDRBS3, KRT18, KRT8, LAPTM4A, LGALS3, LGALS3BP, LGR4, LGR5,
LPCAT1, LRP2, LRP4, LY75, MAP2K6, MAP7, MARCKS, MDK, ME1, MEIS1, MET, METTL9, MGLL, MLLT3, MMP3, MMP7, MNDA, MSLN, MSMO1, MSRB1, MXRA5, NAV2, NBEAL2, NEBL, NME4,
NOTCH2NLA, NQO2, NRIP1, NSDHL, NUSAP1, NVL, OAS3, OXA1L, PAIP1, PCLAF, PDZK1, PDZK1IP1, PEG10, PELI1, PHLDA2, PKM, PMM2, PON2, PPBP, PRG2, PSMB8, PUF60, QPCT, RAD51AP1, RAP2C,
RBM34, RCN1, RETREG1, RNASE2, RNF128, RNF43, RRM1, SALL1, SAR1A, SC5D, SCD, SCG3, SCGB1D2, SEL1L3, SEMA4D, SERPINA1, SERPINE2, SGCB, SLC17A3, SLC27A2, SLC3A1, SLC47A1, SLC5A6, SLC67A1, SLC75A1,
SLC7A11, SLC7A7, SLCO4C1, SNAP25, SPARC, SPINK2, SPOCK1, SPON1, SPON2, SPRED2, SQLE, SRD5A1, STMN2, SULT1C2, SWAP70, SYBU, SYT1, TACSTD2, TALDO1, TFEC, TFF1, TKT, TM9SF3, TMEM87A, TNFAIP6,
TNFRSF11B, TNFSF10, TNS3, TOX3, TRAF5, TRIM16, TSPAN8, TUBB2A, TUBB2B, TXN, TXNDC9, UCP2, VCAN, VDAC1, VDR, WFDC2, ZBTB18, ZBTB20, ZMYND8, ZNF160, ZNF189, ZNF611, ZNF721

Down-regulated or lower (238):
MT1X, S100A8, FBXL12, UBE2W, MT1E, EGR1, DDR2, KPNA4, SYNM, RBP1, TRH, ODC1, COX7A1, TSPAN5, WDR7, TMEM147, SMCHD1, SLC4A4, PLTP, UGT2B17, COLEC12, MAN1C1, MAGEA4, GALC, SLC11A2,
MT1H, EPHA4, PURA, COL6A1, TSPAN4, GABARAPL1, CP, POLR2I, ZNF654, PIGP, HIC2, MT1M, NFATC3, CDC42SE1, PBX2, MMP9, FABP4, ADGRL2, HSPA2, GOT2, EIF3D, MICALL1, ANKRD12, PFKL, SDC2,
VSIG4, PLA2G2A, MAGEA3, CTNND1, SLN, PRAME, MDC1, COL2A1, COG5, NBL1, SLC39A14, MAN2A1, PTP4A1, MCAM, DLC1, JUNB, FABP5, MMP19, TSC22D2, CAPRIN2, SLC26A2, EIF4G1, LMO4, SON, BCHE,
ELAVL1, FXYD5, CDKN2A, NCOA1, EML3, ACOX1, PDLIM5, FOSB, MEF2C, STC2, F13A1, ALDH1A3, STX12, CD177, HSD17B2, HOOK2, TMEM70, CD163, KRT16, TRMT13, SATB2, PDP1, TSPAN7, GDPD3, PDE3B,
CSGALNACT1, CD14, FLNC, GFPT2, KLF9, CCN1, RAD51C, NLRP2, CFD, PARP12, ZG16, DHRS2, POSTN, SLC14A1, CLTB, PLCD1, RIMS3, CPQ, COL3A1, MRPS16, CXCL12, PPP2CB, C1QA, CLDN7, FLRT2,
CCK, GALNT10, HTRA1, ACTC1, FOXO1, CNN3, RALBP1, TRPS1, CITED2, NCAM1, HSPA8, RELB, IFRD2, RIOX2, PEG3, AQP8, ZMAT3, DDI2, PPP1CC, TBCB, UQCRFS1, TCTA, NAV3, RCAN2, ABCA8,
SLC16A1, EDEM3, GAL, SPRR3, KRT17, DYRK1A, AKR1B10, BRD1, BCL2L2, ID1, MAGEA6, ME2, BRWD1, DNAJB1, DNAJA3, CGGBP1, FXYD3, SOBP, GYG1, VPS28, NDC80, CCL8, DHRS11, MKNK1, USP16,
GJA1, PRUNE1, PFKP, PDE8B, YTHDF1, PFN2, GPATCH8, ADA, ACTG2, GFOD1, SCUBE2, CDC20, WWC2, MT1F, ANGPT1, LAMA4, CHI3L2, GLUL, POLRMT, AKAP12, EFEMP1, CREB3L2, PCDH9, SERPINA3, TNFAIP2,
COL6A3, MT2A, PPP2R5E, CAV1, CORO1A, TYMP, ID3, ARHGEF18, VAPA, RAP2B, ARHGAP44, EIF5A, BECN1, RGS4, ZCCHC2, TCP1, SPARCL1, TCF4, MCUB, FCGBP, PIGB, MT1G, TUBB6, MLXIP, RARRES1,
GSTM3, CLIC3, PMP22, MAGEA12, MT1HL1, C1QB, CLCA4, S100A9, ANKRD27, KRT23, TIMM22, S100A7, COL6A2
